CPC006 A549 6H-arachidonyl trifluoro-methyl ketone-80.0
Homo sapiens, Enrichr library LINCS L1000 Chem Pert

Set type: genes differentially expressed after treatment with a drug or compound
Resource: https://clue.io/

Up-regulated or higher (180):
CCNA2, PLXDC1, REG1CP, CACNG4, CDH3, ADCYAP1, ODR4, COQ8A, AAK1, ANKRA2, EIF1AX, TBC1D1, HSPH1, CLDN7, GPR22, KIF1C, PRCP, COCH, CRYGB, ATAD2, IGF2R, ARID1A, SPINK2, DHRS12, HBB,
RFX1, GORASP2, ATP1A1, ZNF586, KERA, UBE3B, CCR9, AKAP9, PPP1R14B, UBE2C, CCL25, SIKE1, FOXRED2, ADH5, CACNA1D, EN1, CHCHD7, CAPN10, FRS2, AURKA, ACTG1, LAP3, NPAS2, CDK13, ITGA4,
GLRA3, REEP5, CLASP2, CD55, ANP32A, CRYGC, TCERG1, ZC3H7B, BAX, ARHGEF3, BAP1, AP2S1, GFAP, ARHGAP33, RFPL2, UTP25, E2F3, PKP3, DICER1, AQP1, CACNA1G, CLCNKB, ATXN2L, CHRNA9, CDKN1C,
FAM131B, CACNG5, VWA7, MELK, TNK2, IGFBP1, C5, ICAM3, NABP1, EI24, PTK2B, KIF5C, ASRGL1, HEMK1, NPRL2, HSP90B1, HOMER2, CA4, BSPRY, DDX52, TRAPPC11, OGFOD1, PDIA6, ELF5, FAM182B,
HIGD1B, GULP1, HDAC6, NQO2, HNF4G, HLF, BEX4, KIF18B, APOE, GNAI3, CIB2, ARL4C, GET3, AMZ2, FBXL12, TRIM13, ARHGAP35, FOXC2, TRAP1, NREP, KIRREL1, P4HA2, SPACA9, GLP2R, AKAP8L,
GLUL, SLC25A13, IGFBP2, SSTR3, PRPSAP2, KANSL2, RITA1, AASS, MNAT1, CD44, CBFA2T2, SLC5A6, ELP4, PLXNA1, APEH, PRKAG2, CRYGA, CFH, CYP3A43, IGHM, NRF1, COPZ2, HAUS5, TAF4, ABCC2,
H4C3, BMP3, FKBP1A, FBXO9, ALMS1, GCG, CEP104, BCL6, ELOC, SPPL2B, ANXA2P2, CNTN1, CEP72, DPM2, MRM1, SOX11, C11orf71, ARMC1, HIGD2A, HDGFL3, RIMS2, NPEPL1, NOS3, CALM3, CCDC59,
C6orf62, UBQLN2, EDA, ISOC1, PHGDH

Down-regulated or lower (67):
- CASP1 (caspase 1)
- COPB2 (coat protein complex I subunit beta 2)
- HS3ST1 (heparan sulfate-glucosamine 3-sulfotransferase 1)
- EPHA4 (EPH receptor A4)
- ASB1 (ankyrin repeat and SOCS box containing 1)
- STAT3 (signal transducer and activator of transcription 3)
- EED (embryonic ectoderm development)
- ZZEF1 (zinc finger ZZ-type and EF-hand domain containing 1)
- ITCH (itchy E3 ubiquitin protein ligase)
- EIF4A1 (eukaryotic translation initiation factor 4A1)
- AK4 (adenylate kinase 4)
- HOXA11 (homeobox A11)
- GTF3A (general transcription factor IIIA)
- USP14 (ubiquitin specific peptidase 14)
- CLEC1B (C-type lectin domain family 1 member B)
- OXCT1 (3-oxoacid CoA-transferase 1)
- HESX1 (HESX homeobox 1)
- ALDOA (aldolase, fructose-bisphosphate A)
- RAC2 (Rac family small GTPase 2)
- CHN2 (chimerin 2)
- GTF2IRD1 (GTF2I repeat domain containing 1)
- PCM1 (pericentriolar material 1)
- CARD10 (caspase recruitment domain family member 10)
- TRMT13 (tRNA methyltransferase 13)
- LSR (lipolysis stimulated lipoprotein receptor)
- NOVA1 (NOVA alternative splicing regulator 1)
- CD320 (CD320 molecule)
- STAT5B (signal transducer and activator of transcription 5B)
- HSP90AB1 (heat shock protein 90 alpha family class B member 1)
- EYA2 (EYA transcriptional coactivator and phosphatase 2)
- DEGS1 (delta 4-desaturase, sphingolipid 1)
- SESN1 (sestrin 1)
- XBP1 (X-box binding protein 1)
- KCNK5 (potassium two pore domain channel subfamily K member 5)
- B3GALT1 (beta-1,3-galactosyltransferase 1)
- CHL1 (cell adhesion molecule L1 like)
- CACNA1C (calcium voltage-gated channel subunit alpha1 C)
- CDK16 (cyclin dependent kinase 16)
- JMJD6 (jumonji domain containing 6, arginine demethylase and lysine hydroxylase)
- FAT1 (FAT atypical cadherin 1)
- DKC1 (dyskerin pseudouridine synthase 1)
- KIF14 (kinesin family member 14)
- KCNA6 (potassium voltage-gated channel subfamily A member 6)
- GM2A (ganglioside GM2 activator)
- BLMH (bleomycin hydrolase)
- AHNAK (AHNAK nucleoprotein)
- ZSCAN12 (zinc finger and SCAN domain containing 12)
- MYL9 (myosin light chain 9)
- TASOR2 (transcription activation suppressor family member 2)
- LPGAT1 (lysophosphatidylglycerol acyltransferase 1)
- AGPAT1 (1-acylglycerol-3-phosphate O-acyltransferase 1)
- H2AC8 (H2A clustered histone 8)
- ZYX (zyxin)
- BMP1 (bone morphogenetic protein 1)
- TSPAN4 (tetraspanin 4)
- BLTP2 (bridge-like lipid transfer protein family member 2)
- DCAF16 (DDB1 and CUL4 associated factor 16)
- FDFT1 (farnesyl-diphosphate farnesyltransferase 1)
- PIK3R4 (phosphoinositide-3-kinase regulatory subunit 4)
- ZSCAN16 (zinc finger and SCAN domain containing 16)
- EHBP1 (EH domain binding protein 1)
- CTNND1 (catenin delta 1)
- DAXX (death domain associated protein)
- HROB (homologous recombination factor with OB-fold)
- DPP6 (dipeptidyl peptidase like 6)
- PPIA (peptidylprolyl isomerase A)
- HAND2 (heart and neural crest derivatives expressed 2)
